Organism: Homo sapiens
Source: Harmonizome dataset Carcinogenome Chemical Perturbation Carcinogenicity Signatures
Set type: small molecule perturbation
Association: gene-small molecule perturbation associations by differential expression of gene following small molecule perturbation
Measurement: gene expression by L1000 assay

Increased expression (23):
CXCL2, KDM5A, DDX42, DYRK3, CXCL3, E2F2, CORO1A, COMP, SLC1A4, LYRM1, NINJ2, CETN3, MAP7, FBXL4, PUS7L, ANO10, GUCY1B1, WNK1, RAP2A, COMMD9, CISD1, CADM1, MCMBP

Decreased expression (35):
DDIT4, STUB1, LRPAP1, ETFB, ARFIP2, KIF14, TUBA4A, MT2A, ANXA2, LDHD, TUBB6, AKT1, PNKP, TWF2, ELAC2, GPS1, RUVBL1, S100A8, BAG3, HSPB1, FPGS, GFUS, CBR1, LOC112694756, SMARCD2,
CBR3, G3BP1, MVP, PLOD3, GNAI2, MGAT4B, S100A4, MT1X, TUFM, TLE1

Set: CRCGN016_MCF10A.TP53.M_24H:N08
nitrofural 32.6 um perturbation at 24 h in MCF10A.TP53.M (Carcinogenome)
